Gene set: Temsirolimus_NCI-H23
Species: Homo sapiens
Database: Harmonizome dataset Tahoe Therapeutics Tahoe 100M Perturbation Atlas
Description: Temsirolimus perturbation in NCI-H23 cell line (Tahoe Therapeutics)
Set type: drug perturbation
Association: gene-drug perturbation associations by differential expression of gene following drug perturbation
Measurement: gene expression by RNA-seq

Increased expression (100):
ZCCHC7, MCL1, HERC4, LRPPRC, GRAMD1B, IMMP2L, POTEF, EEF1A1, HIVEP2, VCL, GBE1, ERO1A, PDE10A, ATXN1, PDLIM5, MYH9, COPA, KCNMA1, RPL3, CAMTA1, SHANK2, INTS6, SND1, DOCK5, USP34,
AEBP2, PRELID2, THSD4, ITPR2, AGAP1, WWOX, FNIP1, WNK1, MDGA2, PRH1, HNRNPC, PDIA6, YAP1, ATP2A2, ZNF644, SETD5, ASH1L, PTPRN2, PCBP2, ZSWIM6, TRIO, N4BP2L2, HOMER1, WNT2B, RALGAPB,
PMEPA1, SFPQ, GSK3B, TANC2, ZNF207, PYGL, SETX, TPM2, DNAJB6, EPAS1, CPNE1, CNOT1, CCNL1, HYOU1, PDE4D, ZNF407, NBAS, SMG1, ARMH4, PPP6R3, TRIM59, EXOC4, TBL1XR1, ZNF638, SNAP25,
SMAD3, SHC1, CMIP, C6orf62, JMJD1C, UBR4, CAMKMT, HUWE1, ARB2A, SEMA3C, TTC17, ARIH1, ACTN1, HNRNPA3, EIF4B, MED13L, GOSR2, CTNNA1, ETNK1, P4HB, SVIL, FNDC3B, RAB7A, TAS2R14, RYR3

Decreased expression (100):
- GAPDH (glyceraldehyde-3-phosphate dehydrogenase)
- TFPI2 (tissue factor pathway inhibitor 2)
- AKAP12 (A-kinase anchoring protein 12)
- PTMA (prothymosin alpha)
- VIM (vimentin)
- TMSB10 (thymosin beta 10)
- RPS8 (ribosomal protein S8)
- RPL12 (ribosomal protein L12)
- RPL37A (ribosomal protein L37a)
- RPL26 (ribosomal protein L26)
- HSP90AA1 (heat shock protein 90 alpha family class A member 1)
- RPLP1 (ribosomal protein lateral stalk subunit P1)
- RPS3 (ribosomal protein S3)
- MT2A (metallothionein 2A)
- CAVIN1 (caveolae associated protein 1)
- TPT1 (tumor protein, translationally-controlled 1)
- RPL37 (ribosomal protein L37)
- NAP1L1 (nucleosome assembly protein 1 like 1)
- MYL12B (myosin light chain 12B)
- CALM2 (calmodulin 2)
- STC1 (stanniocalcin 1)
- RPL31 (ribosomal protein L31)
- MYL12A (myosin light chain 12A)
- PABPC1 (poly(A) binding protein cytoplasmic 1)
- WSB1 (WD repeat and SOCS box containing 1)
- IER3 (immediate early response 3)
- YBX3 (Y-box binding protein 3)
- KDM3A (lysine demethylase 3A)
- RPL11 (ribosomal protein L11)
- SEPTIN7 (septin 7)
- RPS27 (ribosomal protein S27)
- RPL9 (ribosomal protein L9)
- YWHAB (tyrosine 3-monooxygenase/tryptophan 5-monooxygenase activation protein beta)
- HSP90AB1 (heat shock protein 90 alpha family class B member 1)
- RPL38 (ribosomal protein L38)
- RPL35A (ribosomal protein L35a)
- RPS29 (ribosomal protein S29)
- RACK1 (receptor for activated C kinase 1)
- PGK1 (phosphoglycerate kinase 1)
- SLC2A3 (solute carrier family 2 member 3)
- FTL (ferritin light chain)
- EIF5B (eukaryotic translation initiation factor 5B)
- RPL34 (ribosomal protein L34)
- RTN4 (reticulon 4)
- HSP90B1 (heat shock protein 90 beta family member 1)
- TM4SF1 (transmembrane 4 L six family member 1)
- RPLP0 (ribosomal protein lateral stalk subunit P0)
- NACA (nascent polypeptide associated complex subunit alpha)
- ACTG1 (actin gamma 1)
- RPL5 (ribosomal protein L5)
- VDAC1 (voltage dependent anion channel 1)
- RPS27A (ribosomal protein S27a)
- TAX1BP1 (Tax1 binding protein 1)
- RPL19 (ribosomal protein L19)
- RPL36 (ribosomal protein L36)
- LOC112694756 (uncharaterized LOC112694756)
- BZW1 (basic leucine zipper and W2 domains 1)
- KPNB1 (karyopherin subunit beta 1)
- NIPBL (NIPBL cohesin loading factor)
- KHDRBS1 (KH RNA binding domain containing, signal transduction associated 1)
- PRRC2C (proline rich coiled-coil 2C)
- TPI1 (triosephosphate isomerase 1)
- HSPD1 (heat shock protein family D (Hsp60) member 1)
- RPS10 (ribosomal protein S10)
- STAT1 (signal transducer and activator of transcription 1)
- SLC25A36 (solute carrier family 25 member 36)
- ARL6IP1 (ARL6 interacting reticulophagy regulator 1)
- S100A11 (S100 calcium binding protein A11)
- RPS15 (ribosomal protein S15)
- EIF3A (eukaryotic translation initiation factor 3 subunit A)
- SRP72 (signal recognition particle 72)
- RPS12 (ribosomal protein S12)
- RPLP2 (ribosomal protein lateral stalk subunit P2)
- NAMPT (nicotinamide phosphoribosyltransferase)
- EIF1 (eukaryotic translation initiation factor 1)
- LMAN1 (lectin, mannose binding 1)
- SEMA4B (semaphorin 4B)
- S100A6 (S100 calcium binding protein A6)
- RPL17-C18orf32 (RPL17-C18orf32 readthrough)
- STK4 (serine/threonine kinase 4)
- UBB (ubiquitin B)
- ZFR (zinc finger RNA binding protein)
- TPM4 (tropomyosin 4)
- RPL23 (ribosomal protein L23)
- EPN2 (epsin 2)
- RPL8 (ribosomal protein L8)
- PPFIA1 (PPFI scaffold protein A1)
- CHD4 (chromodomain helicase DNA binding protein 4)
- PTPRF (protein tyrosine phosphatase receptor type F)
- RPL35 (ribosomal protein L35)
- GCC2 (GRIP and coiled-coil domain containing 2)
- RPS19 (ribosomal protein S19)
- RPS2 (ribosomal protein S2)
- GNAS (GNAS complex locus)
- CBL (Cbl proto-oncogene)
- CAPZA1 (capping actin protein of muscle Z-line subunit alpha 1)
- PTP4A2 (protein tyrosine phosphatase 4A2)
- KIF5B (kinesin family member 5B)
- ZMYND8 (zinc finger MYND-type containing 8)
- RPS25 (ribosomal protein S25)
